Gene set: CPC017 A549 24H-gsk-3b inhibitor viii-10.0
Species: Homo sapiens
Database: Enrichr library LINCS L1000 Chem Pert
Set type: genes differentially expressed after treatment with a drug or compound
Resource: https://clue.io/

Up-regulated or higher (78):
- ZKSCAN5 (zinc finger with KRAB and SCAN domains 5)
- CDK1 (cyclin dependent kinase 1)
- GALNT2 (polypeptide N-acetylgalactosaminyltransferase 2)
- ZNF10 (zinc finger protein 10)
- HCG4 (HLA complex group 4)
- ILK (integrin linked kinase)
- MARS1 (methionyl-tRNA synthetase 1)
- AP1M2 (adaptor related protein complex 1 subunit mu 2)
- DDX18 (DEAD-box helicase 18)
- PNOC (prepronociceptin)
- DIPK2B (divergent protein kinase domain 2B)
- LOC257152
- EXOC6B (exocyst complex component 6B)
- HSPG2 (heparan sulfate proteoglycan 2)
- PTPN18 (protein tyrosine phosphatase non-receptor type 18)
- STX1A (syntaxin 1A)
- HTR5A (5-hydroxytryptamine receptor 5A)
- PVR (PVR cell adhesion molecule)
- NEDD4L (NEDD4 like E3 ubiquitin protein ligase)
- KIF2C (kinesin family member 2C)
- OGFOD2 (2-oxoglutarate and iron dependent oxygenase domain containing 2)
- ATF5 (activating transcription factor 5)
- KNG1 (kininogen 1)
- OLFML2B (olfactomedin like 2B)
- DIP2A (DIP2 acetate--CoA ligase A)
- ACSL5 (acyl-CoA synthetase long chain family member 5)
- MAP4K5 (mitogen-activated protein kinase kinase kinase kinase 5)
- CCL18 (C-C motif chemokine ligand 18)
- PREPL (prolyl endopeptidase like)
- DNAI2 (dynein axonemal intermediate chain 2)
- CD84 (CD84 molecule)
- MRPL11 (mitochondrial ribosomal protein L11)
- EVA1B (eva-1 homolog B)
- MAU2 (MAU2 sister chromatid cohesion factor)
- DNTTIP2 (deoxynucleotidyltransferase terminal interacting protein 2)
- DRD1 (dopamine receptor D1)
- HLTF (helicase like transcription factor)
- SH3BP5 (SH3 domain binding protein 5)
- HEY1 (hes related family bHLH transcription factor with YRPW motif 1)
- ARRB2 (arrestin beta 2)
- KRIT1 (KRIT1 ankyrin repeat containing)
- CRLF2 (cytokine receptor like factor 2)
- SMYD3 (SET and MYND domain containing 3)
- RAI14 (retinoic acid induced 14)
- FANCC (FA complementation group C)
- APOO (apolipoprotein O)
- PRPF18 (pre-mRNA processing factor 18)
- TIMM8A (translocase of inner mitochondrial membrane 8A)
- HEBP1 (heme binding protein 1)
- CACNB1 (calcium voltage-gated channel auxiliary subunit beta 1)
- XBP1 (X-box binding protein 1)
- CNDP2 (carnosine dipeptidase 2)
- GRIA3 (glutamate ionotropic receptor AMPA type subunit 3)
- EIF4E2 (eukaryotic translation initiation factor 4E family member 2)
- RNF34 (ring finger protein 34)
- LIMCH1 (LIM and calponin homology domains 1)
- TVP23B (trans-golgi network vesicle protein 23 homolog B)
- DKK3 (dickkopf Wnt signaling pathway inhibitor 3)
- EIF2B3 (eukaryotic translation initiation factor 2B subunit gamma)
- INVS (inversin)
- IVD (isovaleryl-CoA dehydrogenase)
- BCKDK (branched chain keto acid dehydrogenase kinase)
- DTNB (dystrobrevin beta)
- HMG20B (high mobility group 20B)
- CHI3L1 (chitinase 3 like 1)
- NR2E3 (nuclear receptor subfamily 2 group E member 3)
- NALF2 (NALCN channel auxiliary factor 2)
- HUS1 (HUS1 checkpoint clamp component)
- WASHC3 (WASH complex subunit 3)
- NUSAP1 (nucleolar and spindle associated protein 1)
- KRT31 (keratin 31)
- IFNA2 (interferon alpha 2)
- DYNC1LI2 (dynein cytoplasmic 1 light intermediate chain 2)
- IDS (iduronate 2-sulfatase)
- RPN1 (ribophorin I)
- ITGA2B (integrin subunit alpha 2b)
- HLF (HLF transcription factor, PAR bZIP family member)
- HUNK (hormonally up-regulated Neu-associated kinase)

Down-regulated or lower (120):
- CDC20 (cell division cycle 20)
- NFKB2 (nuclear factor kappa B subunit 2)
- ADAR (adenosine deaminase RNA specific)
- CALD1 (caldesmon 1)
- ODAD2 (outer dynein arm docking complex subunit 2)
- BMAL1 (basic helix-loop-helix ARNT like 1)
- CALM3 (calmodulin 3)
- ERAP1 (endoplasmic reticulum aminopeptidase 1)
- FASTKD2 (FASTK mitochondrial RNA regulator 2)
- CRIM1 (cysteine rich transmembrane BMP regulator 1)
- AGPAT2 (1-acylglycerol-3-phosphate O-acyltransferase 2)
- ACRV1 (acrosomal vesicle protein 1)
- CACNA1I (calcium voltage-gated channel subunit alpha1 I)
- APEH (acylaminoacyl-peptide hydrolase)
- APRT (adenine phosphoribosyltransferase)
- CDK1 (cyclin dependent kinase 1)
- KIAA0753 (KIAA0753)
- EP300 (EP300 lysine acetyltransferase)
- SLC30A3 (solute carrier family 30 member 3)
- AKAP13 (A-kinase anchoring protein 13)
- ACOX3 (acyl-CoA oxidase 3, pristanoyl)
- KCNA3 (potassium voltage-gated channel subfamily A member 3)
- B3GALT1 (beta-1,3-galactosyltransferase 1)
- HERC5 (HECT and RLD domain containing E3 ubiquitin protein ligase 5)
- PPP2R5C (protein phosphatase 2 regulatory subunit B'gamma)
- EGLN1 (egl-9 family hypoxia inducible factor 1)
- HS2ST1 (heparan sulfate 2-O-sulfotransferase 1)
- GRIN2A (glutamate ionotropic receptor NMDA type subunit 2A)
- RPP38 (ribonuclease P/MRP subunit p38)
- HAX1 (HCLS1 associated protein X-1)
- ASAH1 (N-acylsphingosine amidohydrolase 1)
- EPHB2 (EPH receptor B2)
- RPS5 (ribosomal protein S5)
- SLC19A4P (solute carrier family 19 member 4, pseudogene)
- CDK2AP1 (cyclin dependent kinase 2 associated protein 1)
- BBIP1 (BBSome interacting protein 1)
- FBXO9 (F-box protein 9)
- SKP1 (S-phase kinase associated protein 1)
- GADD45A (growth arrest and DNA damage inducible alpha)
- CCDC181 (coiled-coil domain containing 181)
- CFLAR (CASP8 and FADD like apoptosis regulator)
- ABCC3 (ATP binding cassette subfamily C member 3)
- TJP1 (tight junction protein 1)
- DCAF16 (DDB1 and CUL4 associated factor 16)
- OXSM (3-oxoacyl-ACP synthase, mitochondrial)
- CSF2RA (colony stimulating factor 2 receptor subunit alpha)
- HPN (hepsin)
- GBE1 (1,4-alpha-glucan branching enzyme 1)
- PDS5A (PDS5 cohesin associated factor A)
- DEDD (death effector domain containing)
- TASOR (transcription activation suppressor)
- BTG2 (BTG anti-proliferation factor 2)
- CD81 (CD81 molecule)
- CD7 (CD7 molecule)
- GNG5 (G protein subunit gamma 5)
- CD47 (CD47 molecule)
- NAV2 (neuron navigator 2)
- ACOX2 (acyl-CoA oxidase 2)
- DLG5 (discs large MAGUK scaffold protein 5)
- DBH (dopamine beta-hydroxylase)
- DLEC1 (DLEC1 cilia and flagella associated protein)
- DCAF15 (DDB1 and CUL4 associated factor 15)
- CCDC86 (coiled-coil domain containing 86)
- ATP6V0E1 (ATPase H+ transporting V0 subunit e1)
- EYA2 (EYA transcriptional coactivator and phosphatase 2)
- ST6GALNAC2 (ST6 N-acetylgalactosaminide alpha-2,6-sialyltransferase 2)
- MRPS2 (mitochondrial ribosomal protein S2)
- IL27RA (interleukin 27 receptor subunit alpha)
- ABR (ABR activator of RhoGEF and GTPase)
- GART (phosphoribosylglycinamide formyltransferase, phosphoribosylglycinamide synthetase, phosphoribosylaminoimidazole synthetase)
- ADCY2 (adenylate cyclase 2)
- RFC2 (replication factor C subunit 2)
- IHH (Indian hedgehog signaling molecule)
- GRM4 (glutamate metabotropic receptor 4)
- CYP4B1 (cytochrome P450 family 4 subfamily B member 1)
- SFI1 (SFI1 centrin binding protein)
- AGFG2 (ArfGAP with FG repeats 2)
- FNDC4 (fibronectin type III domain containing 4)
- ARTN (artemin)
- ANKRD12 (ankyrin repeat domain 12)
- PPP2R3C (protein phosphatase 2 regulatory subunit B''gamma)
- APBB2 (amyloid beta precursor protein binding family B member 2)
- CCHCR1 (coiled-coil alpha-helical rod protein 1)
- CUL5 (cullin 5)
- HSPA13 (heat shock protein family A (Hsp70) member 13)
- HCCS (holocytochrome c synthase)
- HTRA1 (HtrA serine peptidase 1)
- ANK2 (ankyrin 2)
- ESYT1 (extended synaptotagmin 1)
- FGF9 (fibroblast growth factor 9)
- PPP2R5B (protein phosphatase 2 regulatory subunit B'beta)
- FRZB (frizzled related protein)
- ACKR4 (atypical chemokine receptor 4)
- PLA2G15 (phospholipase A2 group XV)
- AQP5 (aquaporin 5)
- ICAM3 (intercellular adhesion molecule 3)
- CRYZ (crystallin zeta)
- ACTR8 (actin related protein 8)
- CANT1 (calcium activated nucleotidase 1)
- XPNPEP3 (X-prolyl aminopeptidase 3)
- CALCRL (calcitonin receptor like receptor)
- CD33 (CD33 molecule)
- CARD10 (caspase recruitment domain family member 10)
- CHN2 (chimerin 2)
- KIAA0485
- GRSF1 (G-rich RNA sequence binding factor 1)
- CEBPD (CCAAT enhancer binding protein delta)
- H2BC8 (H2B clustered histone 8)
- KAZN (kazrin, periplakin interacting protein)
- LOC100505960
- GPRASP3 (G protein-coupled receptor associated sorting protein family member 3)
- ERG (ETS transcription factor ERG)
- CAPRIN1 (cell cycle associated protein 1)
- CLN3 (CLN3 lysosomal/endosomal transmembrane protein, battenin)
- CPNE6 (copine 6)
- FMO1 (flavin containing dimethylaniline monoxygenase 1)
- KXD1 (KxDL motif containing 1)
- MISP (mitotic spindle positioning)
- TRIB1 (tribbles pseudokinase 1)
- KHSRP (KH-type splicing regulatory protein)
